Set: Clemastine-2500 mg/kg in CMC-Rat-Heart-5d
Species: Rattus norvegicus
Database: Enrichr library DrugMatrix
Set type: genes differentially expressed in rat or human cells and tissues after a compound
Resource: https://ntp.niehs.nih.gov/drugmatrix/

Up-regulated or higher (276):
Abcc1, Abra, Acaa2, Acadl, Acadm, Acadvl, Acat1, Acox1, Acta2, Adamts1, Auh, Alas1, Aldh3a1, Ankmy2, Anp32e, Anxa2, Apoe, Arl8b, Atosa, Atp5f1a, Bag3, Baz1b, Bex3, Bfar, Btg2,
Bud31, Bzw2, C10h17orf58, C13h1orf115, C1qa, C1qb, C1qbp, C1qc, Carhsp1, Cav1, Ccdc28a, Ccl6, Ccn3, Cd36, Cd63, Cebpd, Chkb, Chmp5, Cidea, Clic5, Clk4, Cnn1, Cnppd1, Cox6a2, Cpeb4,
Cpt1b, Cpt2, Cr1l, Csrp3, Ctsl, Cyp26b1, Cyp2c6, Dab2ip, Ddc, Ddx27, Decr1, Dennd6a, Depp1, Dkk3, Dnajc8, Eef1b2, Eif3g, Eif3h, Eif4ebp1, Enc1, Ephx2, Etfb, Ezh1, Fabp4, Fahd2a,
Fam162a, Fcgrt, Fh, Fhl1, Fkbp5, Flna, Fmc1, Fmo1, Fos, Fth1, Glul, Gpcpd1, Gpihbp1, Gpnmb, Gstp1, Hadhb, Herpud1, Hmgn1, Hmox1, Hprt1, Hspa8, Hspb7, Id1, Id3, Ier2,
Ifngr1, Igfbp3, Ip6k1, Ipo13, Itga7, Itm2c, Ivd, Ivns1abp, Jam2, Jun, Junb, Kank1, Klf4, Lamp1, Laptm4b, Ldaf1, Ldhb, Lgals3, Lix1l, LOC120101643, LOC494529, Lrg1, Lrp1, Luc7l2, Mat2b,
Mgp, Mif, Mmrn2, Mtarc2, Mtus1, Mybpc3, Myh11, Myh9, Napg, Ndrg1, Ndufa5, Ndufs6, Nfe2l2, Nisch, Nit1, Nnt, Nop53, Nrbp2, Nudt7, Oas1k, Osgin1, Pan3, Park7, Pbld1, Pccb,
Pde4dip, Pdk1, Pdk4, Pdlim2, Pdlim3, Penk, Phlda1, Pik3ip1, Plaat3, Plat, Pmpca, Pnpla2, Pnrc1, Pnrc2, Ppfibp1, Ppp1cb, Ppp2ca, Prodh1, Psmb3, Psmb4, Psmb7, Psmc1, Psmd2, Ptgr1, Ptp4a3,
Rab11b, Rab11fip5, Ramp2, Rapgef5, Rbbp7, Rbm39, Rbpms, Rd3l, Resf1, Retreg1, Retsat, Rfc1, RGD1561181, RGD1564906, RGD1565157, Rgs2, Rnase4, Rpl10a, Rpl12, Rpl21, Rpl23, Rpl29, Rpl32, Rpl35a, Rpl39,
Rpl6, Rps10, Rps11, Rps15, Rps17, Rps19, Rps20, Rps3a, Rps6, Rps8, Rpsa, Rrad, Rtn1, S100a4, S100a9, Scn7a, Sdcbp, Selenop, Sesn1, Sf3b2, Sgcb, Slc16a1, Slc25a4, Slc3a2, Slc40a1,
Slc7a6, Smarcc1, Snrpel1, Snx33, Sod1, Son, Sorbs1, Sorbs2, Xdh, Sparcl1, Sptbn1, Srsf5, Stmp1, Sts, Sult1a1, Tagln, Tbca, Tceal9, Tcp11l2, Tgm2, Tgoln2, Tjp1, Tmem50a, Tmt1a, Tnni3,
Tns1, Tpm2, Tprg1l, Tpt1, Trappc13, Trim63, Tsc22d3, Tsen34, Tubb4b, Txnip, Uba2, Ube2b, Use1, Vamp5, Vim, Vps25, Vwf, Wbp2, Wdr45, Xirp1, Ybx1, Ypel3, Zfand6, Zfp36, Zfp36l1,
Zfp36l2

Down-regulated or lower (324):
Acads, Acot13, Acsl1, Acta1, Actl6a, Actn2, Acy1, Agl, Ahdc1, Akr1a1, Akr1b1, Akt1, Alas2, Alkbh3, Ankrd9, Ap1s2, Apln, Araf, Arhgap21, Arid2, Arl6ip5, Asic3, Atp1b1, Atp5f1d, Atp5mc1,
Atp5mc2, Atp5mc3, Atp5pb, Atp5po, Babam2, Banf1, Bmal1, Bola3, Bsg, Btbd1, C18h18orf32, C20h6orf136, Ca14, Capn15, Card19, Casq1, Casq2, Cavin2, Cavin3, Ccdc141, Ccdc80, Ccnd2, Ccng1, Cd74, Cdc42,
Cdv3l1, Cfl1, Chchd3, Chordc1, Chst10, Ckm, Clpx, Cltc, Coa5, Col4a1, Col4a5, Col5a1, Col5a3, Col6a1, Col6a3, Copa, Cops9, Coq10a, Cox10, Cox14, Cox5a, Cox7a2l, Cox7b, Cs, Csde1,
Ctbp1, Cxxc5, Cycs, Cyp4b1, Dcun1d5, Dcxr, Ddit4l, Dennd5a, Dhrs11, Dhrs7c, Dlat, Dmac1, Dnajc15, Dnpep, Doc2g, Dot1l, Dsp, Dusp3, Dyrk2, Echs1, Eci3, Eef2, Efnb3, Egln3, Ehd4,
Eln, Emc10, Fam120a, Fblim1, Fbxw5, Fhl2, Fitm1, Fuom, Gadd45a, Gask1b, Gdi2, Gfm1, Gja1, Glod5, Guk1, Hacd1, Hccs, Hcfc1r1, Hhatl, Hk1, Hmga2, Hopx, Hrc, Hrg, Hspa5,
Hspb3, Hspb8, Hspe1, Ibsp, Idh3a, Igfbp5, Immt, Inhbe, Inpp5a, Iqsec2, Isca1, Isg20l1, Itgb1, Itgb1bp2, Jtb, Kgd4, Kmt5a, Lage3, Lamtor1, Lamtor3, Ldb3, Ldha, Ldhal1, LOC100125365, LOC685548,
LOC690109, Loxl1, Lrpprc, Lrrc4b, Lsm5, Ltbp4, Lynx1, Macrod1, Maged2, Map1a, Mbd3, Mcee, Mcrip2, Mdh2, Med1, Mef2a, Mfap5, Mgat3, Micos10, Mims1, Mlip, Mmp15, Mmp2, Mpc1, Mrpl15,
Mrpl17, Mrpl28, Mrpl41, Mrpl42, Mrpl45, Mrps16, Mrps23, Mrps24, Mrps33, Mrps5, Msrb1, Mtch2, Mtfp1, Mtx2, Myadm, Myl3, Nap1l4, Ndufa10l1, Ndufaf8, Ndufb10, Ndufb11, Ndufb5, Ndufb8, Ndufs7, Ndufv2,
Nek7, Nexn, Ngdn, Nid2, Nlgn2, Nptxr, Nrep, Obscn, Ola1, Osbpl9, P4hb, Pabir1, Pacsin2, Palm2akap2, Pcolce, Pcsk6, Pcsk7, Pdk2, Pdlim4, Pecr, Pgam1, Pgk1, Pgp, Phb2, Phospho1,
Phpt1, Pkdcc, Pklr, Pla2g5, Plec, Plpp3, Plpp7, Pmm2, Popdc2, Ppa1, Ppif, Ppp1r14c, Ppp1r18, Prkar1a, Prph, Ptges2, Ptgr2, Rab3a, Ran, Rangrf, Rbpms2, Rcan2, RGD1561117, RGD1565889, Rhoc,
Rnf7, RT1-Da, Rtl8a, Rtn2, Schip1, Scn1b, Scn4a, Sdhb, Sdhd, Selenof, Selenow, Sert1, Sh3bgr, Sirt5, Slain2, Slc12a7, Slc25a3, Slc2a4, Slc48a1, Sln, Sltm, Smad5, Smim7, Smpd1, Smtn,
Snrnp27, Snw1, Snx3, Sod2, Sparc, Spink8, Spop, Stx17, Suclg1, Tacr1, Tcea3, Tcf4, Tfrc, Tigar, Timm10, Timm17a, Timm21, Timm23, Tln1, Tmem126a, Tmem14c, Tmem41a, Tmem50b, Tmem65, Tnni3k,
Tomm22, Tpm1, Tpm4, Tppp3, Tsc22d4, Ttn, Tuba1b, Txn1, Ugp2, Unc119, Uqcc1, Uqcc2, Uqcrc2, Usp47, Vdac3, Vegfa, Vegfb, Vps29, Wdr1, Wdr13, Wdr83os, Wsb2, Ywhah, Zeb1
